Organism: Homo sapiens
Source: Harmonizome dataset CM4AI KOLF21J CRISPRi Gene Perturbation Atlas
Set type: gene perturbation
Association: gene-gene perturbation associations by differential expression of gene A following perturbation of gene B
Measurement: gene expression by RNA-seq

Increased expression (218):
ENTHD1, GJB5, AADACL3, KCNJ5, DSG3, ASB12, TUBB8, MUSK, TLX2, NEU4, WT1, CYP4A11, SPAM1, NCMAP, PRELP, NXPH4, OR2A42, UGT1A8, GFRA3, HES7, CLEC19A, TNFSF13, C11orf87, SP5, PODNL1,
NMUR1, TDO2, PNLDC1, SLC10A6, ALDH8A1, DDX53, CHTF8, CPLX4, MYO1G, OTUD6A, STRA8, AVPR2, HAS1, CD68, COPZ2, CRYGA, TAS2R10, MPO, FCGR3A, KNG1, SPATA31G1, MCHR1, ALX1, RCVRN, KRT80,
PLCZ1, TFF3, MYEOV, MYPN, IMPG1, EIF2S3B, PPP1R2B, SPMIP1, DNAAF19, SPEGNB, CTXND1, PEAK3, MUCL3, GARIN4, GARIN1A, ELOA2, KCND3, KL, RS1, OR2A25, GRXCR1, PLVAP, CCDC116, ZACN, CD93,
GPR52, SLC26A9, ATP13A4, MAGEB1, MS4A5, ACE2, FRK, IL1R2, CCR9, SLC9A3, MIA, HAPLN2, SCN10A, SIGLECL1, CD3E, SLC36A3, ADGRA1, KLHL1, CPSF4L, HSPA1L, CCL17, CLEC4D, GABRR2, PCDHGA4, GP9,
OXGR1, KRT17, PCDHGB5, IL17REL, MAGEA2B, FNDC1, FNDC8, CCL25, RSAD2, RUMY3, APOBEC3H, NGF, CDH22, TRIM7, CLEC1A, ZNF835, GOLGA8T, NLRP14, ART4, GAMT, UBXN10, FBXL22, CHRNA2, UTS2B, ZC3H12A,
ANKRD55, SIGLEC11, SDS, SOSTDC1, CEACAM16, HSPB9, FGF16, POTEE, AOC1, PARP15, MT1A, AHSG, ANGPTL5, RTN4RL1, SLX1A, TGM4, SLC7A4, TEX38, ABCD2, PPEF2, OR14A2, PITX3, BARHL2, IL12B, APOA5,
MFNG, ZNF679, ACSM1, CARD9, IRX1, PRR3, NSA2, LMO4, ZNF428, CSF1, OGFOD1, FAM161A, PBX4, ZMYND11, RFC5, UBE2J2, GPX8, NIN, USP50, CAVIN1, SURF4, LHCGR, EEA1, OAZ3, ARHGDIG,
RIN1, TMEM114, FRMD6, CFAP54, OR56A4, YPEL4, CHST1, NSMCE4A, FANCB, SIRAL2, PPP1R16A, PAAF1, SLC4A3, GALNTL6, GGACT, CCT7, MLXIPL, TRRAP, ERBB4, SSR2, SAMD8, IGDCC4, ARPC4, THAP12, TMEM200C,
ABCC2, CRIPTO3, RNF139, RPS4X, MT1F, MINPP1, SH3PXD2B, SF3B6, NELFA, TMEM138, USP16, GNPDA1, PPP1R18, NUDT22, NDUFAB1, SEPTIN10, CD24, KIF13A

Decreased expression (117):
- MPL (MPL proto-oncogene, thrombopoietin receptor)
- HSBP1L1 (heat shock factor binding protein 1 like 1)
- CPED1 (cadherin like and PC-esterase domain containing 1)
- ARGFX (arginine-fifty homeobox)
- CIITA (class II major histocompatibility complex transactivator)
- MAPK8IP2 (mitogen-activated protein kinase 8 interacting protein 2)
- WBP2NL (WBP2 N-terminal like)
- GATA4 (GATA binding protein 4)
- ASB9 (ankyrin repeat and SOCS box containing 9)
- PRSS53 (serine protease 53)
- TSSK6 (testis specific serine kinase 6)
- TAS2R46 (taste 2 receptor member 46)
- DNAH5 (dynein axonemal heavy chain 5)
- ZNF575 (zinc finger protein 575)
- OIT3 (oncoprotein induced transcript 3)
- PRR22 (proline rich 22)
- PRRG3 (proline rich and Gla domain 3)
- OR6J1 (olfactory receptor family 6 subfamily J member 1)
- YY2 (YY2 transcription factor)
- TMEM184A (transmembrane protein 184A)
- MEOX2 (mesenchyme homeobox 2)
- ZNF610 (zinc finger protein 610)
- PSTPIP1 (proline-serine-threonine phosphatase interacting protein 1)
- CARMIL3 (capping protein regulator and myosin 1 linker 3)
- DES (desmin)
- CXCL2 (C-X-C motif chemokine ligand 2)
- CFAP141 (cilia and flagella associated protein 141)
- PNMA5 (PNMA family member 5)
- OCA2 (OCA2 melanosomal transmembrane protein)
- MSMP (microseminoprotein, prostate associated)
- SLC4A9 (solute carrier family 4 member 9)
- H4C13 (H4 clustered histone 13)
- ACP7 (acid phosphatase 7, tartrate resistant (putative))
- ZNF492 (zinc finger protein 492)
- RRH (retinal pigment epithelium-derived rhodopsin homolog)
- CRTAC1 (cartilage acidic protein 1)
- GP1BA (glycoprotein Ib platelet subunit alpha)
- LURAP1L (leucine rich adaptor protein 1 like)
- PDZD9 (PDZ domain containing 9)
- APOH (apolipoprotein H)
- EBF4 (EBF transcription factor 4)
- KCNK2 (potassium two pore domain channel subfamily K member 2)
- PHLPP1 (PH domain and leucine rich repeat protein phosphatase 1)
- BIK (BCL2 interacting killer)
- CR2 (complement C3d receptor 2)
- EFHC1 (EF-hand domain containing 1)
- TMEM102 (transmembrane protein 102)
- SPATA17 (spermatogenesis associated 17)
- DGKH (diacylglycerol kinase eta)
- EXOC2 (exocyst complex component 2)
- MTMR1 (myotubularin related protein 1)
- PRR5 (proline rich 5)
- GHRHR (growth hormone releasing hormone receptor)
- SPMIP8 (sperm microtubule inner protein 8)
- ZNF550 (zinc finger protein 550)
- MARCHF9 (membrane associated ring-CH-type finger 9)
- CCR10 (C-C motif chemokine receptor 10)
- MON1B (MON1 vesicular trafficking associated B)
- CITED2 (Cbp/p300 interacting transactivator with ED-rich tail 2)
- MRPL30 (mitochondrial ribosomal protein L30)
- NAA38 (N-alpha-acetyltransferase 38, NatC auxiliary subunit)
- RGPD5 (RANBP2 like and GRIP domain containing 5)
- TTC21B (tetratricopeptide repeat domain 21B)
- NPIPA5 (nuclear pore complex interacting protein family member A5)
- GEN1 (GEN1 structure-specific endonuclease)
- TAF1 (TATA-box binding protein associated factor 1)
- SLC35E2B (solute carrier family 35 member E2B)
- GAP43 (growth associated protein 43)
- ADAP2 (ArfGAP with dual PH domains 2)
- ADRA1D (adrenoceptor alpha 1D)
- IGFBP3 (insulin like growth factor binding protein 3)
- OXTR (oxytocin receptor)
- PAK1IP1 (PAK1 interacting protein 1)
- WDR33 (WD repeat domain 33)
- RPH3A (rabphilin 3A)
- ADAM11 (ADAM metallopeptidase domain 11)
- TNFRSF13C (TNF receptor superfamily member 13C)
- FLT1 (fms related receptor tyrosine kinase 1)
- ZNF778 (zinc finger protein 778)
- IFI6 (interferon alpha inducible protein 6)
- TNFRSF11A (TNF receptor superfamily member 11a)
- NLRC4 (NLR family CARD domain containing 4)
- TICRR (TOPBP1 interacting checkpoint and replication regulator)
- ADGRL4 (adhesion G protein-coupled receptor L4)
- COMMD3 (COMM domain containing 3)
- CILP2 (cartilage intermediate layer protein 2)
- PEX10 (peroxisomal biogenesis factor 10)
- MGA (MAX dimerization protein MGA)
- ID2 (inhibitor of DNA binding 2)
- CCND1 (cyclin D1)
- HAUS4 (HAUS augmin like complex subunit 4)
- IFI16 (interferon gamma inducible protein 16)
- PDGFA (platelet derived growth factor subunit A)
- LRRFIP2 (LRR binding FLII interacting protein 2)
- ANKIB1 (ankyrin repeat and IBR domain containing 1)
- SYT17 (synaptotagmin 17)
- ASPH (aspartate beta-hydroxylase)
- PCMTD1 (protein-L-isoaspartate (D-aspartate) O-methyltransferase domain containing 1)
- FXYD1 (FXYD domain containing ion transport regulator 1)
- DHX36 (DEAH-box helicase 36)
- MTHFS (methenyltetrahydrofolate synthetase)
- CBX1 (chromobox 1)
- TELO2 (telomere maintenance 2)
- TTC3 (tetratricopeptide repeat domain 3)
- GALT (galactose-1-phosphate uridylyltransferase)
- SNX9 (sorting nexin 9)
- CHRNB4 (cholinergic receptor nicotinic beta 4 subunit)
- GABPB1 (GA binding protein transcription factor subunit beta 1)
- GTF2E2 (general transcription factor IIE subunit 2)
- NT5DC3 (5'-nucleotidase domain containing 3)
- LPIN2 (lipin 2)
- SLC25A27 (solute carrier family 25 member 27)
- ZNF746 (zinc finger protein 746)
- CCDC138 (coiled-coil domain containing 138)
- CEBPZOS (CEBPZ opposite strand)
- LHFPL6 (LHFPL tetraspan subfamily member 6)
- TMEM182 (transmembrane protein 182)

Gene list: IDH2
isocitrate dehydrogenase 2 (NADP+), mitochondrial. Isocitrate dehydrogenases catalyze the oxidative decarboxylation of isocitrate to 2-oxoglutarate. These enzymes belong to two distinct subclasses, one of which utilizes NAD(+) as the electron acceptor and the other NADP(+). Five isocitrate dehydrogenases have been reported: three NAD(+)-dependent isocitrate dehydrogenases, which localize to the mitochondrial matrix, and two NADP(+)-dependent isocitrate dehydrogenases, one of which is mitochondrial and the other predominantly cytosolic. Each NADP(+)-dependent isozyme is a homodimer. The protein encoded by this gene is the NADP(+)-dependent isocitrate dehydrogenase found in the mitochondria. It plays a role in intermediary metabolism and energy production. This protein may tightly associate or interact with the pyruvate dehydrogenase complex. Alternative splicing results in multiple transcript variants. [provided by RefSeq, Feb 2014] (NCBI Entrez Gene Database, 3418)
